Organism: Homo sapiens
Source: Enrichr library LINCS L1000 Chem Pert
Set type: genes differentially expressed after treatment with a drug or compound
Resource: https://clue.io/

Up-regulated or higher (77):
AAK1 ABCC6 ACAT1 ACOX1 ACTB ADAM20 ADI1 ADO AJAP1 AKAP13 ALDH6A1 ANAPC5 ANGPT2 ANK2 API5 APOA1 ARHGAP35 ATF7IP ATP6V0C BBLN BCAT1 CALD1 CBLB CDK13 CLEC16A
CNTNAP2 COCH CPM CRYGB CRYGC CYP2B6 DCTN5 DDX18 DHX38 DICER1 DKK3 DOCK9 DOP1A EIF2S1 ERBB2 EXT1 GABRA6 GABRG2 GAPVD1 GBE1 GPATCH3 GRIN1 HOXB9 HSPA1A HTR3A
INHBE INPP5D ITFG1 KCNK10 LAGE3 LMAN1 MAP2K2 MEIS3P1 MTMR7 MVP NBR1 NCR3 OXCT1 PARD3 PRSS23 PSMA7 SATB1 SGF29 SMYD3 SNHG20 TM9SF3 TMEM267 TRAM2 UTP25 YWHAQ
ZDHHC6 ZZEF1

Down-regulated or lower (93):
ABCA5 ACBD3 ACO2 ACTMAP AKR1B1 AP3D1 ARFGAP1 ASB4 BCL7A C1orf56 C2 CA4 CADM4 CAMK2A CAPN10 CARMIL1 CDC40 CEP85 CLEC7A CLU CNOT4 COL4A3 COL6A2 CR2 CTNND1
CYP3A43 DHX29 DNAH6 DOCK6 DPF2 EDDM3B EED EIF2B4 EIF3M EIF5A EIF5B ELOVL6 ERAP1 ERBIN F8 FAM149B1 FKBP4 GFAP GNG11 GNL3L GPATCH8 HDAC6 HLA-DRA HOMER3 HUWE1
ICOS IFRD2 IGLV2-23 IL1R1 LAMP5 LDB3 MMP2 NOP14-AS1 NOX1 NQO2 NR0B1 NR0B2 P2RY14 PAK6 PLSCR2 POLG2 PPP1R15A PRAF2 PSMB1 PSMG1 PTPRC RBCK1 RNASEH2A RTL8C SCCPDH
SGCB SH3BP5 SLC29A1 SLC2A6 SLC5A6 SPDL1 SPEN SUB1 TRMT5 ZNF783 ZNF787 ZNF79 ZNF821 ZNF83 ZNF862 ZNHIT2 ZNHIT3 ZNHIT6

Gene list: CPC013 HEPG2 6H-BRD-K68191783-10.0
